Gene list: 4EGI-1_A549
Species: Homo sapiens
Database: Harmonizome dataset Tahoe Therapeutics Tahoe 100M Perturbation Atlas
Description: 4EGI-1 perturbation in A549 cell line (Tahoe Therapeutics)
Set type: drug perturbation
Association: gene-drug perturbation associations by differential expression of gene following drug perturbation
Measurement: gene expression by RNA-seq

Increased expression (100):
- MDM2 (MDM2 proto-oncogene)
- THSD4 (thrombospondin type 1 domain containing 4)
- PABPC1 (poly(A) binding protein cytoplasmic 1)
- NRIP1 (nuclear receptor interacting protein 1)
- ITGA2 (integrin subunit alpha 2)
- EEF2 (eukaryotic translation elongation factor 2)
- CEMIP (cell migration inducing hyaluronidase 1)
- NAV2 (neuron navigator 2)
- FTH1 (ferritin heavy chain 1)
- TFPI (tissue factor pathway inhibitor)
- SOD2 (superoxide dismutase 2)
- HIVEP2 (HIVEP zinc finger 2)
- RICTOR (RPTOR independent companion of MTOR complex 2)
- USP47 (ubiquitin specific peptidase 47)
- HSP90AB1 (heat shock protein 90 alpha family class B member 1)
- VIM (vimentin)
- CRIM1 (cysteine rich transmembrane BMP regulator 1)
- LAMC2 (laminin subunit gamma 2)
- UBC (ubiquitin C)
- ABTB2 (ankyrin repeat and BTB domain containing 2)
- EIF1 (eukaryotic translation initiation factor 1)
- VPS13C (vacuolar protein sorting 13 homolog C)
- STC1 (stanniocalcin 1)
- TKT (transketolase)
- APP (amyloid beta precursor protein)
- IMMP2L (inner mitochondrial membrane peptidase subunit 2)
- NPM1 (nucleophosmin 1)
- DCBLD2 (discoidin, CUB and LCCL domain containing 2)
- PDZD8 (PDZ domain containing 8)
- ARHGAP26 (Rho GTPase activating protein 26)
- DYNC1H1 (dynein cytoplasmic 1 heavy chain 1)
- PCM1 (pericentriolar material 1)
- ELL2 (elongation factor for RNA polymerase II 2)
- ARIH1 (ariadne RBR E3 ubiquitin protein ligase 1)
- TNIP1 (TNFAIP3 interacting protein 1)
- ELOVL7 (ELOVL fatty acid elongase 7)
- MCTP1 (multiple C2 and transmembrane domain containing 1)
- EFL1 (elongation factor like GTPase 1)
- HSPA8 (heat shock protein family A (Hsp70) member 8)
- TAOK1 (TAO kinase 1)
- PPP1R15A (protein phosphatase 1 regulatory subunit 15A)
- ETNK1 (ethanolamine kinase 1)
- ASCC3 (activating signal cointegrator 1 complex subunit 3)
- KDM7A (lysine demethylase 7A)
- DOCK4 (dedicator of cytokinesis 4)
- ST3GAL1 (ST3 beta-galactoside alpha-2,3-sialyltransferase 1)
- FNIP1 (folliculin interacting protein 1)
- EEF1A1 (eukaryotic translation elongation factor 1 alpha 1)
- BCL2L1 (BCL2 like 1)
- ARHGAP5 (Rho GTPase activating protein 5)
- ERBIN (erbb2 interacting protein)
- PALM2AKAP2 (PALM2 and AKAP2 fusion)
- NPC1 (NPC intracellular cholesterol transporter 1)
- SMYD3 (SET and MYND domain containing 3)
- B2M (beta-2-microglobulin)
- ANKRD17 (ankyrin repeat domain 17)
- RHCG (Rh family C glycoprotein)
- NEDD4 (NEDD4 E3 ubiquitin protein ligase)
- PPM1D (protein phosphatase, Mg2+/Mn2+ dependent 1D)
- BNIP3L (BCL2 interacting protein 3 like)
- HERC4 (HECT and RLD domain containing E3 ubiquitin protein ligase 4)
- CXCL8 (C-X-C motif chemokine ligand 8)
- DDB2 (damage specific DNA binding protein 2)
- EIF4B (eukaryotic translation initiation factor 4B)
- RASA2 (RAS p21 protein activator 2)
- RPS2 (ribosomal protein S2)
- MYO9A (myosin IXA)
- IRAK2 (interleukin 1 receptor associated kinase 2)
- ATP2B1 (ATPase plasma membrane Ca2+ transporting 1)
- EXOC6B (exocyst complex component 6B)
- WWTR1 (WW domain containing transcription regulator 1)
- HDLBP (high density lipoprotein binding protein)
- PDLIM5 (PDZ and LIM domain 5)
- RPS7 (ribosomal protein S7)
- RPL4 (ribosomal protein L4)
- RPLP0 (ribosomal protein lateral stalk subunit P0)
- MAP2K1 (mitogen-activated protein kinase kinase 1)
- MINDY2 (MINDY lysine 48 deubiquitinase 2)
- ARB2A (ARB2 cotranscriptional regulator A)
- EIF4H (eukaryotic translation initiation factor 4H)
- CD44 (CD44 molecule (IN blood group))
- RANBP17 (RAN binding protein 17)
- RPL3 (ribosomal protein L3)
- HUWE1 (HECT, UBA and WWE domain containing E3 ubiquitin protein ligase 1)
- UMAD1 (UBAP1-MVB12-associated (UMA) domain containing 1)
- BHLHE40 (basic helix-loop-helix family member e40)
- SSH1 (slingshot protein phosphatase 1)
- S100A6 (S100 calcium binding protein A6)
- SAMD5 (sterile alpha motif domain containing 5)
- MYO1D (myosin ID)
- CSNK1G1 (casein kinase 1 gamma 1)
- MAP4K3 (mitogen-activated protein kinase kinase kinase kinase 3)
- LRPPRC (leucine rich pentatricopeptide repeat containing)
- JMJD1C (jumonji domain containing 1C)
- NGLY1 (N-glycanase 1)
- AKAP13 (A-kinase anchoring protein 13)
- UBE2E1 (ubiquitin conjugating enzyme E2 E1)
- ADAMTS9 (ADAM metallopeptidase with thrombospondin type 1 motif 9)
- BRAF (B-Raf proto-oncogene, serine/threonine kinase)
- VPS13B (vacuolar protein sorting 13 homolog B)

Decreased expression (100):
- PDE4D (phosphodiesterase 4D)
- TMSB10 (thymosin beta 10)
- NDRG1 (N-myc downstream regulated 1)
- IGFBP3 (insulin like growth factor binding protein 3)
- PDE10A (phosphodiesterase 10A)
- IGFBP4 (insulin like growth factor binding protein 4)
- MAML3 (mastermind like transcriptional coactivator 3)
- FTL (ferritin light chain)
- AUTS2 (activator of transcription and developmental regulator AUTS2)
- SERPINE1 (serpin family E member 1)
- MT2A (metallothionein 2A)
- FLNB (filamin B)
- EGFR (epidermal growth factor receptor)
- PRKCA (protein kinase C alpha)
- GRB10 (growth factor receptor bound protein 10)
- UACA (uveal autoantigen with coiled-coil domains and ankyrin repeats)
- ASPH (aspartate beta-hydroxylase)
- PAPPA (pappalysin 1)
- IGFBP1 (insulin like growth factor binding protein 1)
- PTPRM (protein tyrosine phosphatase receptor type M)
- ATP1B1 (ATPase Na+/K+ transporting subunit beta 1)
- VCL (vinculin)
- TPM1 (tropomyosin 1)
- PTMA (prothymosin alpha)
- RPL37A (ribosomal protein L37a)
- RNF213 (ring finger protein 213)
- MYO1E (myosin IE)
- TNS3 (tensin 3)
- EFNA5 (ephrin A5)
- CA12 (carbonic anhydrase 12)
- CMIP (c-Maf inducing protein)
- TJP1 (tight junction protein 1)
- IGSF11 (immunoglobulin superfamily member 11)
- CSGALNACT1 (chondroitin sulfate N-acetylgalactosaminyltransferase 1)
- ZBTB20 (zinc finger and BTB domain containing 20)
- HNRNPA2B1 (heterogeneous nuclear ribonucleoprotein A2/B1)
- RIN2 (Ras and Rab interactor 2)
- ACTN4 (actinin alpha 4)
- NAP1L1 (nucleosome assembly protein 1 like 1)
- TPT1 (tumor protein, translationally-controlled 1)
- HSPA5 (heat shock protein family A (Hsp70) member 5)
- EGR1 (early growth response 1)
- TBC1D8 (TBC1 domain family member 8)
- ACTG1 (actin gamma 1)
- ABCC3 (ATP binding cassette subfamily C member 3)
- MT1X (metallothionein 1X)
- LIMCH1 (LIM and calponin homology domains 1)
- AKR1C2 (aldo-keto reductase family 1 member C2)
- RRBP1 (ribosome binding protein 1)
- RPS29 (ribosomal protein S29)
- TBC1D22A (TBC1 domain family member 22A)
- PARD3 (par-3 family cell polarity regulator)
- GLIS3 (GLIS family zinc finger 3)
- WSB1 (WD repeat and SOCS box containing 1)
- PTGS2 (prostaglandin-endoperoxide synthase 2)
- PTPRJ (protein tyrosine phosphatase receptor type J)
- RPS19 (ribosomal protein S19)
- ZMYND8 (zinc finger MYND-type containing 8)
- RPS27A (ribosomal protein S27a)
- TXNRD1 (thioredoxin reductase 1)
- FA2H (fatty acid 2-hydroxylase)
- ATRX (ATRX chromatin remodeler)
- LMNA (lamin A/C)
- RPLP2 (ribosomal protein lateral stalk subunit P2)
- RPL13A (ribosomal protein L13a)
- MYOF (myoferlin)
- RPS8 (ribosomal protein S8)
- RPL31 (ribosomal protein L31)
- ZFHX3 (zinc finger homeobox 3)
- PSD3 (pleckstrin and Sec7 domain containing 3)
- TNFAIP2 (TNF alpha induced protein 2)
- SLC38A2 (solute carrier family 38 member 2)
- ANKRD11 (ankyrin repeat domain 11)
- HNRNPH1 (heterogeneous nuclear ribonucleoprotein H1)
- ANXA4 (annexin A4)
- EHBP1 (EH domain binding protein 1)
- MKLN1 (muskelin 1)
- AHNAK (AHNAK nucleoprotein)
- RPL26 (ribosomal protein L26)
- ABTB3 (ankyrin repeat and BTB domain containing 3)
- RPLP1 (ribosomal protein lateral stalk subunit P1)
- LUC7L3 (LUC7 like 3 pre-mRNA splicing factor)
- RPS12 (ribosomal protein S12)
- RPS24 (ribosomal protein S24)
- ZSWIM6 (zinc finger SWIM-type containing 6)
- FBXO11 (F-box protein 11)
- KIRREL3 (kirre like nephrin family adhesion molecule 3)
- SMAD3 (SMAD family member 3)
- TRIO (trio Rho guanine nucleotide exchange factor)
- MAP1B (microtubule associated protein 1B)
- BMPR2 (bone morphogenetic protein receptor type 2)
- NUCKS1 (nuclear casein kinase and cyclin dependent kinase substrate 1)
- RPL28 (ribosomal protein L28)
- RPS3 (ribosomal protein S3)
- ITGB4 (integrin subunit beta 4)
- RPL11 (ribosomal protein L11)
- PFKP (phosphofructokinase, platelet)
- UQCRB (ubiquinol-cytochrome c reductase binding protein)
- NCOA7 (nuclear receptor coactivator 7)
- RPL9 (ribosomal protein L9)
